24hr acetamidofluorene
Rattus norvegicus, Enrichr library TG GATES 2020

Set type: genes differentially expressed in rat or human cells and tissues after a compound
Resource: https://toxico.nibiohn.go.jp/english/

Genes (2918):
Aaas, Aadac, Aadat, Aagab, Aarsd1, Aass, Aatf, Abat, Abca3, Abca8a, Abcb11, Abcb1a, Abcb9, Abcc2, Abcc3, Abcc4, Abcc8, Abcc9, Abce1, Abcf1, Abcf2, Abcf3, Abcg1, Abcg2, Abcg8,
Abhd14a, Abhd14b, Abhd15, Abhd16a, Abhd4, Abi3bp, Abitram, Abl2, Ablim1, Ablim3, Acaca, Acacb, Acad10, Acad11, Acadsb, Acat2, Acin1, Ackr4, Acly, Aco1, Aco2, Acot1, Acot2, Acot3, Acot4,
Acot7, Acox2, Acox3, Acp3, Acsf2, Acsl1, Acsl3, Acsl5, Acsm3, Acsm5, Acss2, Acss3, Actl6a, Actr1a, Actr5, Actr6, Actr8, Acyp1, Adam11, Adam15, Adam8, Adamts7, Adarb1, Adcy5, Add3,
Adgrb1, Adgre1, Adgrv1, Adhfe1, Adk, Adpgk, Adprm, Adprs, Adra1b, Adrm1, Adsl, Adss1, Aen, Aff4, Afg2a, Afg2b, Afg3l2, Afm, Afp, Aftph, Aga, Agfg1, Agmo, Agpat2, Agpat3,
Agxt2, Ahsa1, Aif1, Aifm2, Aig1, Aimp1, Aimp2, Ak6, Akap1, Akap17a, Akap7, Akap8, Akap8l, Akap9, Akip1, Akr1a1, Akr1b1, Akr1b15, Akr1b7, Akr1c1, Akr1c19, Akr1c3, Akr7a3, Akt1s1, Alas1,
Albfm1, Aldh18a1, Aldh1a1, Aldh1a7, Aldh1b1, Aldh1l2, Aldh4a1, Aldh5a1, Aldh6a1, Aldh7a1, Aldoa, Alg1, Alg11, Alg12, Alg9, Alkbh1, Alox5, Als2cl, Alyref, Amacr, Ambra1, Amigo1, Amn1, Amz2, Anapc16,
Anapc2, Anapc7, Ang, Angel2, Angptl3, Angptl6, Ankhd1, Ankrd13c, Ankrd13d, Ankrd16, Ankrd17, Ankrd28, Anks3, Ano6, Ano7, Antkmt, Antxr2, Anxa3, Anxa7, Ap1g1, Ap1s2, Ap3d1, Ap5m1, Apbb2, Apbb3,
Apex1, Api5, Aplnr, Aplp2, Apmap, Apoa4, Apob, Apobec1, Apol7a, Apom, Appl2, Aprt, Aptx, Aqp9, Arap2, Arb2a, Arfgef1, Arfgef2, Arfip1, Por, Arfrp1, Arhgap10, Arhgap25, Arhgap35, Arhgef10l,
Arhgef15, Arhgef18, Arhgef19, Arhgef28, Arhgef37, Arid4b, Arih1, Arih2, Arl15, Arl6ip1, Arl6ip4, Arl8a, Armc9, Arpp19, Arrdc2, Arrdc4, Arsl, Art2b, Ascl2, Asf1a, Asgr2, Ash1l, Asl, Aspdh, Asph,
Asxl1, Asxl2, Atad3a, Atf5, Atf7ip, Atg14, Atg2a, Atg4d, Atosb, Atp11a, Atp13a2, Atp1b1, Atp2b2, Atp2c1, Atp5if1, Atp6ap1l, Atp6v0d1, Atp6v1a, Atp6v1d, Atp6v1f, Atp8b2, Atp9a, Atpsckmt, Atr, Atrn,
Atxn10, Atxn7l1, Aurkb, Aurkc, Avil, Avpr1a, Awat1, Azin2, B2m, B3glct, B4galnt1, B4galt2, B4galt5, Bag3, Bag6, Baiap2, Bap1, Baz1a, Baz1b, Bbc3, Bbox1, Bbs4, Bbs7, Bbs9, Bcar3,
Bcas3, Bche, Bckdhb, Bcl2l1, Bcl6b, Bclaf1, Bclaf3, Bdh1, Bhlhe40, Birc5, Bkgd, Blcap, Blk, Bltp1, Bltp3a, Blvra, Bmerb1, Bmf, Bmyc, Bola2, Bola3, Bop1, Borcs8, Bphl, Bpifb4,
Bpnt1, Brd1, Brd8, Brix1, Brpf3, Brwd3, Btaf1, Btbd10, Btbd2, Btd, Btg2, Btg3, Bub1, Bud23, Bysl, C10h16orf90, C17h7orf25, C18h18orf32, C19h1orf198, C1h19orf33, C1h19orf48, C1qbp, C1rl, C1S1, C20h6orf136,
C2cd5, C2h1orf162, C2h1orf52, C2h5orf22, C4bpa, C4bpb, C5ar1, C5h9orf152, C8a, C8b, C8h11orf52, C9h6orf141, Ca14, Ca2, Ca3, Ca5a, Ca5b, Ca7, Cab39, Cabcoco1, Cables1, Cacul1, Cacybp, Cadps2, Calml4,
Calr, Camsap1, Camsap2, Camsap3, Camta1, Cand1, Capg, Capn2, Caprin1, Card10, Carhsp1, Carm1, Cars2, Cask, Casp1, Casp3, Casp6, Castor2, CAT4, Cav2, Cavin3, Cblb, Cbll1, CBM2, Cc2d1a,
Cc2d1b, Ccar1, Ccdc117, Ccdc120, Ccdc125, Ccdc137, Ccdc167, Ccdc25, Ccdc34, Ccdc66, Ccdc80, Ccdc85c, Ccdc86, Ccdc93, Ccdc97, Ccdc9b, Cchcr1, CCL27A, Ccl5, Ccl6, Ccna2, Ccnb1, Ccnb2, Ccnc, Ccnd1,
Ccnf, Ccng1, Ccnl2, Ccnt2, Ccnyl1, Ccser2, Cct2, Cct3, Cct4, Cct5, Cct6a, Cct7, Cct8, Cd1d1, Cd200r1l, Cd276, Cd2bp2, Cd300a, Cd302, Cd37, Cd38, Cd4, Cd48, Cd53, Cd5l,
Cd82, Cd83, Cd99l2, Cdc20, Cdc25a, Cdc27, Cdc34, Cdc42se1, Cdc50b, Cdca2, Cdca3, Cdca8, Cdip1, Cdk11b, Cdk12, Cdk14, Cdk7, Cdkn1a, Cdkn1c, Cdkn2aip, Cdkn2c, Cdkn2d, Cdkn3, Cdo1, Ceacam1,
Cebpg, Cebpz, Cela1, Celf1, Cemip, Cenatac, Cenpf, Cenpm, Cenpw, Cep104, Cep120, Cep152, Cep164, Cep170b, Cep250, Cep290, Cep76, Cers6, Ces1d, Ces1e, Cetn2, Cfap126, Cfh, Cfhr1, Cfhr4,
Cfi, CGCT, Cgref1, Cgrrf1, Chd2, Chd3, Chd8, Chd9, Cherp, Chkb, Chmp2a, Chordc1, Chpf2, Chpt1, Chrd, Chuk, Ciao1, Ciao2b, Ciapin1, Cidec, Cimap1b, Cinp, Cisd2, Cited2, Ciz1,
Cks2, Clca2, Clcn3, Clcn5, Cldn25, Clec2d2l2, Clec4a1, Clec4a3, Clip2, Clk1, Clk3, Clk4, Clmb, Clock, Colq, Cltb, Clu, Clybl, Cmas, Cmss1, Cmtm6, Cmtr1, Cngb1, Cnot1, Cnot10,
Cnot11, Cnot4, Cnpl, Cntrl, Coa3, Coa5, Cog1, Cog6, Col18a1, Col8a1, Commd3, Comtd1, Copg1, Cops5, Coq10a, Coq3, Coq5, Coq8a, Coro1c, Cox19, COX20B, Cpa3, Cpap, Cpb2, Cpn1,
Cpne2, Cpne8, Cpox, Cpq, Cpsf2, Cpsf3, Cpsf6, Cpsf7, Cpt1a, Cpt1b, Cpt2, Cr1l, Crat, Crcp, Creb3, Creb3l3, Crebzf, Creg1, Creld1, Crem, Crip1, Crip2, Crlf2, Crppa, Cryab,
Crybg2, Cryl1, Crym, Cryz, Cryzl1, Csad, Csf1r, Csgalnact1, Csnk1e, Csnk1g3, Csnk2a2, Cspp1, Csrp1, Cstf2, Cstf3, Ctdsp2, Ctdspl, Cth, Ctla2a, Ctnnal1, Ctps1, Ctr9, Ctsc, Ctse, Ctss,
Ctu2, Cul1, Cul2, Cul5, Cutc, Cux1, Cwc22, Cwc27, Cxadr, Cxcl12, Cxcl9, Cyb5b, Cyb5r3, Cybb, Cyfip2, Cyp1a1, Cyp1a2, Cyp26a1, Cyp26b1, Cyp27a1, Cyp2a2, Cyp2d3, Cyp2d4, Cyp2j3, Cyp2t1,
Cyp39a1, Cyp4a1, Cyp4a3, Cyp4b1, Cyp4f17, Cyp4f4, Cyp4f6, Cyp4v3, Cyp51, Cyp7a1, Cyria, Cytip, D2hgdh, Daam1, Dact2, Dars1, Dazap1, Dbi, Dcaf13, Dcaf15, Dcaf6, Dcaf8, Dctn4, Dcxr, Ddc,
Ddhd1, Ddias, Ddit3, Ddit4, Ddx1, Ddx18, Ddx19b, Ddx20, Ddx21, Ddx27, Ddx28, Ddx31, Ddx39a, Ddx42, Ddx46, Ddx47, Ddx50, Ddx51, Ddx52, Ddx54, Ddx56, Ddx6, Ddx60, Dedd2, Def8,
Dennd1b, Depdc1, Dgat1, Dgcr8, Dgka, Dgkd, Dgkq, Dglucy, Dhcr7, Dhdds, Dhrs4, Dhtkd1, Dhx16, Dhx30, Dhx36, Dhx38, Dhx9, Dicer1, Dimt1, Dio1, Dipk2a, Dis3l2, Dlgap5, Dmgdh, Dnaaf5,
Dnaja1, Dnaja2, Dnajb1, Dnajc11, Dnajc2, Dnajc21, Dnajc7, Dnlz, Dnm1, Dnm1l, Dock10, Dok2, Dop1a, Dot1l, Dpagt1, Dpcd, Dpep2, Dph3, Dph5, Dph7, Dpp4, Dpy19l1, Dpy19l3, Dpyd, Dpys,
Dpysl2, Drgx, Drosha, Dtd1, Dtx4, Dus1l, Dut, Dvl1, Dync1h1, Dync2i1, DYNLT1A, Dzip3, E2f5, Eaf1, Eapp, Ebna1bp2, Ech1, Echdc1, Echdc3, Eci1, Ecpas, Ecscr, Ect2, Edc4, Edil3,
Ednrb, Edrf1, Eed, Eef1b2, Eef1e1, Efcab7, Efna1, Efna5, Egln1, Lbp, Ehhadh, Eif2a, Eif2b2, Eif2b3, Eif2b5, Eif2d, Eif2s1, Eif3b, Eif3g, EIF3J1, Eif3l, Eif3m, Eif4b, Eif4e3, Eif4g1, Eif5b,
Eif6, Elapor1, Ell2, Elmo3, Eloa, Elovl5, Elovl6, Elp1, Elp6, Emc6, Emg1, Enc1, Enpp1, Enpp3, Entpd1, Entpd5, Eola1, Epb41, Epb41l5, Epc1, Epcam, Epha2, Ephx1, Ephx2, Epn2,
Epn3, Eppk1, Eps8l2, Ercc4, Ercc5, Ercc6, Erg28, Eri2, Ermard, Erp29, Erp44, Esf1, Esm1, Esrra, Ess2, Ethe1, Ets2, Evi2b, Evl, Exoc5, Exosc1, Exosc7, Exosc9, Extl1, Extl2,
F12, F5, F9, Faap20, Fabp2, Fabp3, Fads1, Fads2, Fads3, Fahd2a, Fam110a, Fam117b, Fam120b, Fam120c, Fam13a, Fam13b, Fam13c, Fam174c, Fam193a, Fam193b, Fam216a, Fam32a, Fam43a, Fam89a, Fam98a,
Fars2, Farsa, Farsb, Fasn, Fastkd2, Fastkd5, Fat1, Faxdc2, Fbf1, Fbln5, Fbrsl1, Fbxl22, Fbxo21, Fbxo30, Fcer1g, Fcmr, Fcna, Fcsk, Fdft1, Fdps, Fdx2, Fdxacb1, Fga, Fgfr4, Fggy,
Fgl1, Fgl2, Fgr, Fhip1b, Fhit, Fip1l1, Fitm2, Fkbp2, Flad1, Flii, Flna, Flot1, Flvcr2, Flywch1, Flywch2, Fmo1, Fnbp4, Fndc3a, Fndc4, Foxh1, Foxk2, Foxm1, Foxred1, Fra10ac1, Frmd8,
Fsd1l, Fstl1, Ftsj3, Fubp1, Fuca1, Fxn, Fxr1, Fxyd1, Fxyd2, Fxyd6, Fzd1, Gadd45a, Gak, Gamt, Gapvd1, Gar1, Gars1, Gart, Gas5, Gask1b, Gatb, Gbp2, Gbp7, Gcc2, Gcdh,
Gcfc2, Gch1, Gchfr, Gckr, Gclc, Gclm, Gcn1, Gde1, Gdf15, Gemin4, Gemin5, Gemin8, Gfod2, Gfra3, Gga1, Ggcx, Ggnbp2, Ghitm, Ghrl, Gid4, Gigyf2, Gin1, Gla, Gldc, Glipr1,
Glrx3, Gls2, Glyatl2, Glyctk, GM1153, GM20498, Gm2a, GM4961, GM50478, GM7935, GM9833, Gmfb, Gmps, Gna14, Gngt2, Gnl2, Gnl3, Gnmt, Gnpat, Gnptab, Golga4, Golgb1, Golph3l, Gosr1, Got1,
Gpatch11, Gpatch4, Gpatch8, Gpd1l, Gphra, Gpld1, Gpn2, Gpr108, Gpr155, Gpr68, Gprasp2, Gpsm2, Gpt2, Gpx2, Gramd2b, Gria3, Gripap1, Grwd1, Gsk3b, Gsr, Gss, Gstm1, Gsta3, Gstm3, Gstm4, Gstm7,
Gstp3, Gstz1, Gtf2f1, Gtf2h1, Gtf3a, Gtf3c3, Gtf3c4, Gtpbp3, Gtpbp4, Gtse1, Gucd1, Gucy1b1, Gucy1b2, Gulo, Gzf1, Gzma, H19, H1f0, H1f10, H2ax, H2bc21, Hace1, Hadhb, Hamp, Hao2,
Hapln3, Hars2, Haus4, Haus6, Hbs1l, Hccs, Hcfc2, Hdc, Hdgf, Hdgfl3, Hdhd2, Hdhd3, Heatr1, Heatr3, Heatr4, Heatr5a, Heatr6, Hebp1, Hectd1, Hectd4, Herc3, Hes1, Hes6, Hexb, Hexd,
Hexim1, Hgfac, Hgh1, Hgs, Hibadh, Hibch, Higd1a, Higd2a, Hikeshi, Hirip3, Hlcs, Hmgcr, Hmgcs1, Hmgn3, Hmgxb3, Hmmr, Hnrnpa1, Hnrnpa3, Hnrnpdl, Hnrnph1, Hnrnpu, Hoga1, Homer1, Homer2, Hpcal1,
Hpgds, Hpse, Hrc, Hrk, Hscb, Hsd11b1, Hsd11b2, Hsd17b10, Hsd17b7, Hsdl2, Hsf1, Hsf2, Hsp90ab1, Hspb1, Hspb6, Hspb8, Hspbap1, Hspd1, Hspe1, Hsph1, Htatip2, Htra1, Hus1, Huwe1, Hyal3,
Hyi, Hykk, Hyls1, Hyou1, Iars1, Ibtk, Icam1, Icoslg, Id1, Idh2, Idi1, Idnk, Ifrd1, Ifrd2, Ift140, Ift25, Ift74, Ift81, Ift88, Igf2bp3, Igf2r, Igfals, Ighmbp2, Igtp, Ihh,
Ikbip, Ikbkb, Il18, Il18bp, Il1rap, Il33, Immp2l, Impact, Impdh2, INF2Q, Inhba, Inhbc, Inhca, Inmt, Ino80, Inpp1, Inpp5f, Insig1, Insig2, Insyn1, Ints2, Ints4, Ipo11, Ipo13, Ipo4,
Ipo5, Ipo7, Ipo9, Iqcc, Iqgap3, Iqub, Irak2, Ireb2, Irf2bp2, Irs3, Irx1, Isg15, Islr, Isoc1, Isoc2a, Isoc2b, Itfg2, Itga7, Itgal, Itgav, Itgb1bp1, Itgb2, Itih1, Itih2, Itih4,
Itpk1, Itpr1, Itpr2, Itsn1, Itsn2, Ivd, Iws1, Iyd, Jagn1, Jak1, Jam2, Jam3, Jchain, Jmjd6, Jmjd8, Josd2, Jpt1, Kansl3, Kat14, Kat2a, Kat7, Katna1, Katnbl1, Kcmf1, Kcnh5,
Kctd20, Kctd5, Kdm1b, Kdm2a, Kdm3a, Kdm5a, Kdm8, Kdsr, Khdc4, Khk, Kiaa0040, Kiaa0232, Kif11, Kif16b, Kif20a, Kif21a, Kif23, Kif5b, Kifc1, Kin, Kitlg, Klc1, Klhdc8a, Klkb1, Kmo,
Kng2, Knstrn, Kpna1, Kpna6, Kpnb1, Kprp, Krt18, Krt87, Krtap1-1, Krtcap3, Ktn1, Kxd1, Kyat1, Kynu, L3hypdh, L3mbtl2, Lactb2, Lama3, Lama5, Lancl1, Lap3, Laptm5, Large1, Larp1, Lats1,
Lcmt1, Cdk1, Ldhd, Ldlr, Lect2, Leng1, Leo1, Lepr, Lgals2, Lgals8, Lgals9, Lgalsl, Lgsn, Lhpp, Lig4, Lime1, Limk2, Lin7c, Lipa, Lipc, Lipe, Llgl2, Lmna, LOC100366216, LOC100909491,
LOC100909675, LOC100909739, LOC100909866, LOC100909928, LOC100910286, LOC100910424, LOC100910427, LOC100910558, LOC100910973, LOC100911030, LOC100911221, LOC100911534, LOC100911553, LOC100911627, LOC100911719, LOC100912002, LOC100912031, LOC100912041, LOC100912602, LOC100912622, LOC100913005, LOC102546432, LOC102546784, LOC102547700, LOC102549726,
LOC102550325, LOC102550824, LOC102552369, LOC102552773, LOC102553917, LOC102554026, LOC102554253, LOC102554630, LOC102555377, LOC102555644, LOC102556004, LOC102557498, Med14, LOC257642, LOC257650, LOC501038, LOC684841, Lox, Loxl2, Lpcat3, Lpin3, Lrat, Lrfn4, Lrig3, Lrp10,
Lrp2, Lrp3, Lrp5, Lrpap1, Lrrc47, Lrrc8c, Lrrfip1, Lsg1, Lss, Lst1, Ltbr, Ltc4s, Lto1, Ltv1, Luc7l1, Luc7l3, Ly6al, Ly6e, Ly6i, Ly86, Lynx1, Lypd8l1, Lyrm1, Lyrm2, Lysmd2,
Lyz2, Lztfl1, Mab21l2, Macf1, Maco1, Macrod1, Madd, Mafb, Mafk, Magee1, Magohb, Magt1, Mak16, Malsu1, Man1a1, Man2b1, Manf, Maob, Map2k6, Map3k14, Map3k20, Map3k4, Map4k1, Map7, Mapk1,
Mapk8ip1, Mapkapk2, Mapre3, Marcks, Mark3, Mast2, Mat1a, Mat2a, Mat2b, Matr3, Mbd1, Mbd6, Mbl1, Mbp, Mbtps2, Mccc2, Mcee, Mcf2l, Mcm10, Mcm3ap, Mcm9, Mcpt1, Mcrip2, Mcts2, Mdh1,
Mdm2, Mdm4, Mdn1, Mdp1, Me1, Me3, Mecp2, Med13l, Med15, Med9, Mef2a, Mef2d, Metrnl, Mettl15, Mettl16, Mettl17, Mettl22, METTL7A1, Mettl9, MFAP1B, Mgat4b, Mgll, Mgmt, Mgst3, Mib2,
Mical3, Micall1, Micall2, Mid1ip1, Midn, Mims2, Mios, Miox, Mix23, Mki67, Mknk2, Mkrn1, Mlec, Mlh3, Mllt10, Mmd2, Mme, Mmgt1, Mmp19, Mmp24, Mmut, MOBQ4, Mok, Morc3, Mospd3,
Mpc1, Mphosph10, Mphosph6, Mplkip, Mpzl2, Mreg, Mrm3, Mro, Mrpl12, Mrpl17, Mrpl24, Mrpl34, Mrpl35, Mrpl38, Mrpl39, Mrpl47, Mrpl49, Mrpl50, Mrpl55, Mrpl9, Mrps18b, Mrps2, Mrps22, Mrps30, Mrs2,
Mrto4, Ms4a6a, Msantd2, Msi2, Msmo1, Msn, Msra, Mss51, Mtap, Mtch2, Mterf3, Mterf4, Mtf1, Mtf2, Mthfr, Mthfsd, Mtif2, Mtmr2, Mtmr7, Mtpap, Mtrex, Mtrf1l, Mtss1, Mturn, Mtx3,
Muc5ac, Mvd, Mvk, Mx1, Mx2, Mybbp1a, Mybl1, Mybl2, Mycbp, Mycbp2, Myh10, Myl9, Mylip, Myo18a, Myo1d, Myo5a, Myo5b, Myo6, Myo7b, Myrf, Mysm1, N4bp1, N4bp2l2, Naa10, Naa15,
Naa16, Naa20, Naa25, Naa30, Nagk, Nampt, Nap1l1, Napsa, Narf, Nars1, Nat10, Nat8, Nat8f4, Naxd, Nbas, Nbn, Ncald, Ncaph, Ncaph2, Ncbp1, Ncbp3, Nceh1, Ncf4, Nckap1l, Ncoa5,
Ncor1, Ncor2, Nde1, Ndrg2, Ndrg3, Ndst1, Ndufaf1, Ndufaf4, Nectin2, Cdk8, Nedd9, Nek4, Nek6, Nell2, Nemf, Net1, Neu2, Neurl4, Nfatc2, Nfe2, Nfe2l2, Nfkbiz, Nfrkb, Nfx1, Nhej1,
Nid2, Nif3l1, Nifk, Nip7, Nipbl, Nipsnap1, Nit2, Nktr, Ttf1, Nle1, Nmd3, Nme1, Nme3, Nmi, Nmnat1, Nmnat3, Nnmt, Nnt, Nob1, Noc2l, Noc4l, Nol11, Nol3, Nol6, Nol7,
Nol8, Nol9, Nolc1, Nop14, Nop2, Nop53, Nop56, Nop58, Nop9, Nopchap1, Notch1, Npas2, Slc66a1, Npepps, Nploc4, Nqo1, Nqo2, Nr0b2, Nr1d2, Nr1i3, Nr2c1, Nr3c1, Nrcam, Nrep, Nrg1,
Nrip3, Nsa2, Nsd1, Nsd3, Nsdhl, Nsfl1c, Nsun2, Nsun5, Nt5c3b, Nt5e, Nthl1, Nubpl, Nucb1, Nucb2, Nucleolin, Nudcd1, Nudcd2, Nudt5, Nudt9, Nuf2, Nufip1, Nufip2, Nup153, Nup155, Nup205,
Nup214, Nup35, Nup43, Nup85, Nup93, Nusap1, Nutf2, Nvl, Nxf1, Nxpe2, Oaf, Oard1, Oas1a, Ociad2, Odc1, Odr4, Oga, Ogt, Olr59, Opn3, Orc3, Orc4, Orc5, Os9, Osgepl1,
Osgin1, Osgin2, Ostn, Otc, Otub2, Otud4, Otud6b, Oxnad1, P2ry2, P4ha1, Pa2g4, Pabpc1l2a, Pabpc4, Pabpn1, Pacsin2, Pacsin3, Pafah1b1, Pafah1b2, Pak1ip1, Pals1, Pam16, Pamr1, Pank3, Pank4, Papola,
Papss2, Paqr7, Paqr8, Paqr9, Pard3, Parg, Parpbp, Parva, Patj, Patl1, Pawr, Paxbp1, Pbk, Pbrm1, Pcbp2, Pcca, Pccb, Pcgf3, Pcgf6, Pcm1, Pcnp, Pcp4l1, Pcsk5, Pcsk7, Pcsk9,
Pdcd10, Pdcd11, Pdcd2l, Pde12, Pde4dip, Pdgfa, Pdgfrb, Pdhx, Pdia4, Pdia5, Pdia6, Pdk1, Pdk2, Pdlim2, Pdp1, Pdpk1, Pdrg1, Pdss2, Pdxp, Pdzd11, Pdzph1, Pelo, Perp, Pes1, Pex11a,
Pex16, Pfdn2, Pfdn4, Pfkfb1, Pgam5, Pglyrp1, Pgrmc2, Pgs1, Phf12, Phf20, Phf20l1, Phf5a, Phf6, Phlda2, Phlda3, Phlpp1, Phrf1, Phtf2, Phyhd1, Pi4k2b, Pias3, Pigp, Pigu, Pigx, Pigy,
Pik3c2a, Pik3c2g, Pik3r1, Pilra, Pin1, Pink1, Pinx1, Pip4p2, Pitpnm2, Pklr, Pkn2, Pkp3, Pla2g12a, Pla2g2c, Pla2g4a, Pla2g4b, Plaa, Plaat3, Plcb1, Plcd4, Plcxd2, Pld4, Plekha3, Plekha6, Plekha8,
Plekhb1, Plekhh1, Plekhm2, Plg, Plgrkt, Plin2, Plin3, Plin5, Plk1, Plk2, Pln, Plpp2, Plpp3, Plpp4, Pls1, Plvap, Plxna2, Pm20d1, Pm20d2, Pmm1, Pmm2, Pmvk, Pnkp, Pno1, Pnpla3,
Pnpla8, Pnpt1, Polb, Pold2, Polg2, Polr1a, Polr1b, Polr1c, Polr1d, Polr1e, Polr1f, Polr2k, Polr2m, Polr3a, Polr3c, Polr3d, Polr3e, Polr3f, Polr3g, Pon3, Pop1, Pop7, Popdc2, Poteml2, Ppa2,
Ppan, Ppara, Ppard, Ppcs, Ppdpf, Ppia, Ppid, Ppif, Ppil3, Ppm1a, Ppm1b, Ppm1g, Ppm1h, Ppm1k, Ppm1l, Ppp1r10, Ppp1r11, Ppp1r12a, Ppp1r14a, Ppp1r2, Ppp1r36, Ppp1r3b, Ppp2cb, Ppp2r2d, Ppp3r1,
Ppp4r2, Ppp4r3a, Ppp4r3b, Pprc1, Pptc7, Ppwd1, Praf2, Prc1, Prcd, Prcp, Prdm15, Prdm2, Prdx4, Prdx6-ps2, Preb, Prelid3b, Prex1, Prkaa1, Prkab1, Prkcb, Prkce, Prkci, Prkrip1, Prmt2ip, Prmt3,
Prmt5, Prmt7, Proc, Prodh1, Prodh2, Prpf3, Prpf38a, Prpf38b, Prpf39, Prpf4, Prpf4b, Prps1, Prr14l, Prr5, Prrc2a, Prrc2b, Prrg4, Prss23, PRSS43, Prtg, Prune2, Prxl2a, Prxl2c, Psat1, Psd3,
Psen1, Psma1, Psma2, Psma4, Psma7, Psmb3, Psmb4, Psmb5, Psmb7, Psmb8, Psmb9, Psmc1, Psmc2, Psmc3, Psmc4, Psmc5, Psmc6, Psmd1, Psmd11, Psmd12, Psmd13, Psmd14, Psmd2, Psmd3, Psmd4,
Psmd5, Psmd6, Psmd7, Psmf1, Psmg2, Psmg3, Pspc1, Psph, Ptbp2, Ptdss2, Pten, Pter, Ptges2, Ptgr2, Ptgs1, Ptpmt1, Ptpn11, Ptpn21, Ptpn6, Ptprcap, Ptprd, Ptprf, Ptprk, Ptprm, Ptprn,
Ptprs, Ptrh1, Ptrh2, Pttg1, Pus1, Pus3, Pusl1, Pvr, Pxdc1, Pxdn, Pycard, Pygl, Pyroxd2, Pzp2, Qrsl1, Qtman, R3hdm1, R3hdm2, Rab11a, Rab11fip1, Rab13, Rab21, Rab24, Rab30, Rab32,
Rab34, Rab38, Rab3gap2, Rab40b, Rab40c, Rab5if, Rab6a, Rabggtb, Rac2, Racgap1, Rad17, Rad23a, Rad23b, Rad50, Rad51b, Raf1, Ralgapa1, Ralgps2, Ranbp10, Ranbp17, Ranbp2, Ranbp3, Ranbp6, Rangap1, Rangrf,
Raph1, Rarb, Rarres1, Rars2, Rasd1, Rassf1, Rassf4, Rassf6, Rassf8, Rb1, Rb1cc1, Rbbp6, Rbbp8, Rbck1, Rbm10, Rbm19, Rbm25, Rbm26, Rbm27, Rbm33, Rbm34, Rbm38, Rbm43, Rbms2, Rbp1,
Rbp7, Rbpms, Rbsn, Rbx1, Rc3h1, Rcan1, Rcan2, Rcbtb2, Rcc2, Rchy1, Rcn1, Rcor1, Rcor3, Rdh11, Rdh5, Rdx, Reck, Relch, Rem2, Reps1, Reps2, Retreg1, Rev3l, Rexo2, Rffl,
Rfwd3, Rfx7, RGD1559600, RGD1564480, Rgl1, Rgp1, Rgs12, Rgs5, Rhbdf1, Rhbdf2, Rhob, Rhobtb1, Rhoc, Rhof, Rhot2, Rida, Rif1, Rilpl2, Rin2, Riok2, Riok3, Riox1, Ripk2, Ripply1, Rmp24,
Rnase1l2, Rnase4, Rnd1, Rnd2, Rnf10, Rnf111, Rnf126, Rnf128, Rnf14, Rnf141, Rnf144a, Rnf145, Rnf168, Rnf169, Rnf187, Rnf20, Rnf25, Rnls, Rnmt, Rnpc3, Rnpep, Rnps1, Rpap1, Rpf2, Rpl18a,
Rpl19, RPL31-PS25, Rpn1, Rpp21, Rpp25, Rpp40, Rprd1a, Rprd1b, Rprm, Rps6kb1, Rptor, Rragd, Rrp1, Rrp12, Rrp1b, Rrp7a, Rrp8, Rsbn1, Rsf1, RT1-Ba, RT1-CE5, RT1-Da, RT1-Db1, Rt1-ec2, RT1-S3,
RT1-T24-4, Rtca, Rtel1, Rtn4, Rusf1, Rxra, Rxrg, RYK-PS1, S100a13, S100a14, S1pr1, Sac3d1, Sack1d, Sack1h, Safb2, Samd8, Samm50, Sanbr, Sapcd2, Saraf, Sardh, Sarm1, Sars1, Sart1, Sash1,
Sash3, Sat2, Sbds, Sbf1, Sbno1, Sbno2, Sbsn, Sbspon, Sc5d, Scaf1, Scaf11, Scamp3, Scarb1, Scarb2, Scfd2, Sclt1, Scn1b, Scn5a, Scnn1a, SCPRO2, Scrib, Scyl2, Scyl3, Sdad1, Sdc2,
Sdf2l1, Sdha, Sdr42e1, Sds, Sebox, Sec11c, Sec16b, Sec24b, Sec61a1, Sec61a2, Sec61b, Sec63, Secisbp2, Sectm1b, Sel1l, Selenoi, Selenop, Selenot, Selenow, Sema4a, Senp2, Senp3, Senp6, Serinc5, Serpina11,
Serpina3c, Serpina3l, Serpina3m, Serpina4, Serpina6, Serpina7, Serpind1, Serpine2, Serpinf1, Serpinf2, Serping1, Sertad3, Sesn1, Sesn3, Sestd1, Setd2, Setd4, Setd7, Setx, Sez6, Sf1, Sf3a1, Sf3b1, Sf3b3, Sf3b5,
Sfmbt1, Sfpq, Sfrp2, Sfswap, Sfxn4, Sfxn5, Sgcb, Sgk1, Sgms1, Sgta, Sh2b1, Sh2d4a, Sh3bgrl, Sh3bgrl2, Sh3bgrl3, Sh3bp5, Sh3gl3, Sh3glb1, Sharpin, Shcbp1, Shld2, Shpk, Shprh, Shroom2, Siae,
Sik2, Sil1, Simc1, Sin3b, Ska1, Skap2, Slain2, Slc10a1, Slc12a4, Slc13a2, Slc13a3, Slc14a2, Slc15a3, Slc16a10, Slc16a6, Slc17a3, Slc1a2, Slc20a1, Slc22a17, Slc22a23, Slc22a25, Slc22a30, Slc22a5, Slc22a8, Slc25a15,
Slc25a20, Slc25a21, Slc25a23, Slc25a28, Slc25a33, Slc25a42, Slc25a48, Slc26a1, Slc26a8, Slc27a5, Slc2a5, Slc30a10, Slc35b4, Slc35e3, Slc39a11, Slc39a6, Slc39a8, Slc3a2, Ca1, Slc43a1, Slc43a2, Slc44a4, Slc45a3, Slc46a3, Slc48a1,
Slc4a1ap, Slc4a2, Slc4a7, Slc5a6, Slc60a2a, Slc66a3, Slc6a13, Slc6a6, Slc6a8, Slc6a9, Slc7a7, Slc9a9, Slco1a1, Slco1a6, Slco2a1, Slco2b1, Slfn2, Sltm, Slx9, Smap1, Smarca2, Smarca4, Smarcad1, Smarcc1, Smarcd2,
Smc5, Smchd1, Smg5, Smim1, Smim14, Smim15, Smim24, Smim26, Smlr1, Smn1, Smoc1, Smpd3, Smpd4, Smtn, Smyd2, Smyd3, Snap29, Snapc3, Snapc4, Snd1, Snrnp25, Snrnp48, Snrnp70, Snrpa1, Snrpb,
Snrpd1, Snrpd3, Snx10, Snx16, Snx19, Snx2, Snx24, Snx33, Sod3, Son, Sorbs1, Sorbs2, Xdh, Sord, Sorl1, Sowaha, Sowahc, Sox4, Sox7, Spag5, Spag9, Spast, Spata13, Spata7, Spc24, Spc25,
Spcs2, Sphk2, Spice1, Spink1, Spmip11, Spon2, Sppl2a, Sprtn, Sptan1, Sptb, Sptbn2, Sptssa, Sqle, Sqstm1, Srd5a1, Srd5a3, Srebf2, Srek1, Srfbp1, Srgap2, Srgn, Sri, Srpk1, Srpk2, Srrm1,
Srrm2, Srsf4, Srsf6, Srxn1, Ssb, Ssh3, Ssr3, St6gal1, St6galnac4, St8sia1, Stac3, Stard4, Stat6, Stbd1, Steap3, Steep1, Stip1, Stk11ip, Stk24, Stk4, Stn1, Styxl1, Sub1, Suclg2, Sugct,
Sugp1, Sugp2, Sulf2, Sult1b1, Sult1c2a, Sult1c3, Dst, Sumf2, Sun2, Suox, SUPT3, Supt5-rs1, SUPT6, Supv3l1, Surf4, Svop, Swt1, Syf2, Sympk, Synj2, Sytl4, Szt2, Tab3, Tacc3, Taf1,
Taf11l1, Taf1d, Taf2, Taf4b, Taf6, Taok1, Tardbp, Tars3, Tasor2, Tatdn2, Tax1bp1, Tbc1d15, Tbc1d2, Tbc1d23, Tbc1d31, Tbce, Tbk1, Tbl1xr1, Tbl3, Tbrg4, Tcaim, Tcea3, Tcerg1, Tcf19, Tcf20,
Tcf7l1, Tchp, Tcirg1, Tcp1, TCPM1, Tdp2, Tdrd3, Tdrd7, Tead3, Tead4, Tecpr2, Tefm, Tek, Tent4b, Tesk2, Tex10, Tfam, Tfb2m, Tfe3, Tfec, Tfpi, Tfrc, Tgfbrap1, Tgif1, Them4,
Thg1l, Thnsl2, Thoc2, Thop1, Thrap3, Thrsp, Thumpd3, Cd7, Thy1, Thyn1, Tial1, Timcc, Timm10b, Timm17a, Timm21, Timm22, Timm29, Timm8a1, Timm8b, Tk1, Tkfc, Tln2, Tm2d1, Tm2d3, Tm4sf4, Tm7sf2,
Tm9sf3, Tma16, Tmbim6, Tmbim7, Tmcc3, Tmed1, Tmed3, Tmem106b, Tmem120a, Tmem126a, Tmem131, Tmem140, Tmem141, Tmem14c, Tmem160, Tmem161b, Tmem163, Tmem164, Tmem176a, Tmem245, Tmem250, Tmem259, Tmem33, Tmem41a, Tmem41b,
Tmem47, Tmem59, Tmem79, Tmem82, Tmem9, Tmem97, Tmx1, Tnfaip3, Tnfrsf12a, Tnfrsf1a, Tnfsf13, Tnk2, Tnpo1, Tnpo2, Tnrc6a, Tob1, Tob2, Togaram1, Tom1, Tom1l2, Tomm20, Tomm5, Tomm70, Tomt, Top1,
Top2a, Top3b, Tor2a, Tox4, Tp53bp2, Tp53i11, Tp53inp1, Tp53rkb, Tpcn2, Tpi1, Tpm3, Tpp1, Tpr, Tprn, Tra2a, Traf3, Traf3ip2, Traf4, Trafd1, Tram1, Trappc13, Trappc4, Trappc5, Trappc6a, Trappc8,
Trappc9, TRBV29, Trib1, Trib3, Trim33, Trim36, Trim37, Trim41, Trim59, Trip11, Trip12, Trit1, Trmt1, Trmt10b, Trmt10c, Trmt1l, Trmt2a, Trmt6, Trmt61a, Trub1, Tsc22d1, Tsc22d2, Tsc22d3, Tsen2, Tsen54,
Tsg101, Tsku, Tspan18, Tspyl4, Tsr1, Tst, Tsx, Ttc1, Ttc17, Ttc27, Ttc33, Ttc36, Ttf2, Tti2, Ttk, Ttll7, Tubb4b, Tubgcp2, Tusc2, Tut1, Tvp23a, Tvp23b, Twnk, Txk, Txlna,
Txlng, Txndc5, Txnl1, Txnrd1, Tyms, Tyrobp, Tysnd1, Tyw3, U2af1, U2af1l4, U2surp, Uba3, Uba5, Uba6, Uba7, Ubac1, Ubap2, Ubd, Ube2c, Ube2e1, Ube2j2, Ube2k, Ube2m, Ube2n, Ube2o,
Ube2t, Ube3a, Ube4b, Ubfd1, Ubqln1, Ubr1, Ubr4, Ubr5, Ubxn8, Uckl1, Ufd1, Ugdh, Ugt2b1, Uhrf2, Umps, Unc45a, Unkl, Upb1, Upf2, Upf3b, Urb2, Uri1, Uroc1, Use1, Usf2,
Usf3, Usp10, Usp13, Usp14, Usp15, Usp19, Usp24, Usp3, Usp33, Usp39, Usp4, Usp47, Usp7, Usp9x, Uspl1, Utp14a, Utp15, Utp18, Utp20, Utp25, Utp3, Utp4, Vars1, Vars2, Vav2,
Vcf2, Vcpip1, Vegfb, Veph1, Vipas39, Vkorc1, Vma12, Vnn1, Vof16, Vopp1, Vps26a, Vps26c, Vps36, Vps37a, Vps52, Vps8, Vwa8, Vxn, Wapl, Washc1, Washc2c, Washc4, Wasl, Wdpcp, Wdr12,
Wdr3, Wdr43, Wdr45, Wdr46, Wdr48, Wdr73, Wdr74, Wdr75, Wfdc1, Wfdc21, Whamm, Whr1, Wipf1, Wipi1, Wipi2, Wnk1, Wnt11, Wwc3, Wwox, Xab2, Xkr8, Xpnpep2, Xpnpep3, Xpo1, Xpo4,
Xpot, Xrcc1, Xrn1, Xrn2, Xtbd1, Xylb, Yars1, Yars2, Ybx3, Yeats2, Yeats4, Yes1, Yipf1, Yju2b, Ylpm1, Yrdc, Ythdc1, Ywhag, Ywhah, Yy1, Zbed3, Zbtb1, Zbtb11, Zbtb2, Zbtb35,
Zbtb40, Zbtb45, Zbtb48, Zc3h13, Zc3h14, Zc3h15, Zc3h7a, Zc3h7b, Zc3h8, Zcchc7, Zcchc8, Zcchc9, Zcrb1, Zdhhc1, Zdhhc14, Zdhhc17, Zfand1, Zfand2a, Zfand3, Zfand4, Zfas1, Zfc3h1, Zfp143, Zfp202, Zfp219,
Zfp236, Zfp280d, Zfp292, Zfp317, Zfp322a, Zfp329, Zfp335, Zfp407, Zfp444, Zfp445, Zfp451, Zfp511, Zfp512b, Zfp518a, Zfp568, Zfp574, Zfp579, Zfp593, Zfp598, Zfp61, Zfp612, Zfp622, Zfp639, Zfp646, Zfp654,
Zfp655, Zfp664, Zfp68, Zfp688, Zfp703, Zfp717, Zfp729, ZFP750, Zfp770, Zfp771, Zfp780b, Zfp787, Zfp874b, Zfyve16, Zfyve21, Zfyve26, Zkscan1, Zkscan5, Zmat2, Zmym1, Zmym2, Zmym4, ZNF346, ZNF436, ZNF638,
Zng1a, Znhit3, Znhit6, Znrd2, Znrf2, Zpr1, Zranb2, Zrsr2-ps1, Zswim7, Zswim8, Zup1, Zwint, Zyg11b, Zzz3
